# CHRNB2

Organism: Homo sapiens
Source: Harmonizome dataset CM4AI KOLF21J CRISPRi Gene Perturbation Atlas
Set type: gene perturbation
Association: gene-gene perturbation associations by differential expression of gene A following perturbation of gene B
Measurement: gene expression by RNA-seq

cholinergic receptor, nicotinic, beta 2 (neuronal). Neuronal acetylcholine receptors are homo- or heteropentameric complexes composed of homologous alpha and beta subunits. They belong to a superfamily of ligand-gated ion channels which allow the flow of sodium and potassium across the plasma membrane in response to ligands such as acetylcholine and nicotine. This gene encodes one of several beta subunits. Mutations in this gene are associated with autosomal dominant nocturnal frontal lobe epilepsy. [provided by RefSeq, Jul 2008] (NCBI Entrez Gene Database, 1141)

Increased expression (209):
COL19A1 MBLAC1 TM4SF1 SSTR1 NRAP OR10A4 GJB4 CSTL1 CEP295NL TRIM73 TNNI1 UGT1A7 PIGZ GPR75 SIX3 FAM90A26 CD2 LILRA1 SLC5A1 ALOX15 OR8A1 OTUD6A BIRC3 POSTN LGALS2
HMX3 C2orf78 ABCA6 GPAT2 SLC10A5 SGCA RNASE9 TPH1 PTGS1 TAS2R10 NOTUM SLC28A3 KHDC3L CD68 GMNC S100A5 SETSIP NAA11 LBX2 RBP4 MS4A6E LRTM3 FYB1 SELENOO GBP3
ST6GALNAC1 HBG2 GPR35 SIM1 SPEM1 FIMP1 H2BC3 CBY2 CATSPERH LITAFD FAM237A NOTCH2NLB LOC122526780 LOC124903233 H4C15 CIBAR2 SEPTIN12 TAF9B OR1C1 KCND3 TNFRSF19 MAGEB2 DMP1 PCDHA2 NCAN
PRKAG3 PVRIG ACTRT1 FPR2 WNT11 C1orf162 ASIC3 TMEM119 ARHGAP15 MTMR11 CDKN2A PIWIL3 MIP LEF1 OVOL3 HBA2 PRSS55 LCNL1 SYNE3 ADGRA1 MAP3K19 SLC7A9 SPATA3 ALDH3B1 C2CD4B
TEKT5 HBE1 DNAJB13 CEACAM16 PLA2G4D CABP7 APOH TFAP2A IL17REL CCDC152 GFI1B RSAD2 TF ZC3H12D SLN TYR ERVV-2 GPR149 SERPINB2 MEPE LMX1A BHLHA15 CFB LGALS12 PSG3
OR2T12 SMIM17 SCNN1B ITGA8 SIGLEC15 B4GALNT1 SLC6A20 SOSTDC1 LHX2 ART4 DTD2 TGM6 RNF222 CYP2C19 APOA5 RERGL CYP3A43 C5orf46 ASCL1 KIF12 ATP6V0D2 FOXB2 FRMPD1 TMEM215 ANXA1
RASSF10 OR6B1 FZD1 POTEJ MNX1 USP17L7 WFDC11 KCNH6 SMIM18 NELFE ATG9B CARD14 MICAL2 BST1 FOXL2 SHANK1 SACK1D BBS12 IPO4 GPC1 MTBP BAIAP2L1 EAF2 TMEM151A RAPSN
DDR1 UHRF1 C17orf100 LRRC57 DNAJB2 SAT1 CTPS2 CSPG4 KAT2B UBTD1 H2AC16 ABHD17A MTLN ASF1B RPGR NDUFAF5 PORCN GEMIN6 PSMD13 GSTM2 TCEA3 ACSS1 SERPINE3 MUSTN1 LRRC3
IL7 HPGD CYP27B1 KY KCNIP1 CD302 FCHO2 PARPBP LIN7A

Decreased expression (82):
RSPH6A, C22orf15, PHOSPHO1, HHIP, TMIGD3, TAS1R1, FSTL5, TICAM1, OVCH1, KCNH4, KCNH3, FSD2, GIP, RXRA, SURF1, SLC26A9, NPPC, PTGES, GDF6, UBQLNL, CCDC170, STRC, CSP2, OBSL1, GPR150,
MOG, MINDY4B, SPEF1, KLK6, S100A14, ERFE, PPP1R14C, PCP4L1, QTRT2, BCL2, RNPEP, RIN3, DAGLA, IQCE, FKBP1B, TCEAL1, STARD8, NET1, CRABP2, CIPC, DMC1, C1GALT1C1, METAP1, RCC2, HSH2D,
PRPF38B, VCF1, RAD21, AIF1L, SCOC, DAAM2, ABHD12B, BACH2, EFCAB8, TMEM41A, TCAF1, ARHGEF33, GMNN, MAPK1IP1L, FUT9, AGPAT1, TLK2, PLAAT5, EPB41L4B, CNGB3, TLR5, ECT2L, KCNJ8, RHOD, UBE2E2,
GPATCH2, RBM4, MAST3, PIGBOS1, PUDP, AFF4, ACOT9
